Organism: Homo sapiens
Source: Enrichr library LINCS L1000 Chem Pert
Set type: genes differentially expressed after treatment with a drug or compound
Resource: https://clue.io/

Up-regulated or higher (81):
- ABCC3 (ATP binding cassette subfamily C member 3)
- ABI2 (abl interactor 2)
- ACBD3 (acyl-CoA binding domain containing 3)
- ADAMTS7 (ADAM metallopeptidase with thrombospondin type 1 motif 7)
- ALDH9A1 (aldehyde dehydrogenase 9 family member A1)
- ALDOA (aldolase, fructose-bisphosphate A)
- AMDHD2 (amidohydrolase domain containing 2)
- AMT (aminomethyltransferase)
- AMZ2 (archaelysin family metallopeptidase 2)
- ANAPC5 (anaphase promoting complex subunit 5)
- ANGPT2 (angiopoietin 2)
- ANK1 (ankyrin 1)
- ARHGAP28 (Rho GTPase activating protein 28)
- ARID4B (AT-rich interaction domain 4B)
- ASCL1 (achaete-scute family bHLH transcription factor 1)
- B3GALT1 (beta-1,3-galactosyltransferase 1)
- BATF (basic leucine zipper ATF-like transcription factor)
- BLTP1 (bridge-like lipid transfer protein family member 1)
- BNC2 (basonuclin zinc finger protein 2)
- CA12 (carbonic anhydrase 12)
- CACYBP (calcyclin binding protein)
- CAPN9 (calpain 9)
- CBFA2T2 (CBFA2/RUNX1 partner transcriptional co-repressor 2)
- CCR9 (C-C motif chemokine receptor 9)
- CDC20 (cell division cycle 20)
- CDC40 (cell division cycle 40)
- CDK2 (cyclin dependent kinase 2)
- CDK2AP1 (cyclin dependent kinase 2 associated protein 1)
- CDS2 (CDP-diacylglycerol synthase 2)
- CHRDL1 (chordin like 1)
- CHRND (cholinergic receptor nicotinic delta subunit)
- CIZ1 (CDKN1A interacting zinc finger protein 1)
- CLEC1B (C-type lectin domain family 1 member B)
- CLPX (caseinolytic mitochondrial matrix peptidase chaperone subunit X)
- CLTA (clathrin light chain A)
- CPNE1 (copine 1)
- CR2 (complement C3d receptor 2)
- CRB1 (crumbs cell polarity complex component 1)
- CYP2E1 (cytochrome P450 family 2 subfamily E member 1)
- DCPH1 (damage control phosphatase 1)
- DICER1 (dicer 1, ribonuclease III)
- DLGAP1 (DLG associated protein 1)
- DLGAP4 (DLG associated protein 4)
- DMPK (DM1 protein kinase)
- DNAJC9 (DnaJ heat shock protein family (Hsp40) member C9)
- DSG2 (desmoglein 2)
- DST (dystonin)
- DUSP22 (dual specificity phosphatase 22)
- EP400 (E1A binding protein p400)
- EPPK1 (epiplakin 1)
- EPRS1 (glutamyl-prolyl-tRNA synthetase 1)
- ETS2 (ETS proto-oncogene 2, transcription factor)
- FBXO11 (F-box protein 11)
- FERMT2 (FERM domain containing kindlin 2)
- FOXM1 (forkhead box M1)
- GHR (growth hormone receptor)
- GMNN (geminin DNA replication inhibitor)
- GPR12 (G protein-coupled receptor 12)
- HBS1L (HBS1 like translational GTPase)
- HERC5 (HECT and RLD domain containing E3 ubiquitin protein ligase 5)
- HMGXB4 (HMG-box containing 4)
- HUS1 (HUS1 checkpoint clamp component)
- IGF1R (insulin like growth factor 1 receptor)
- IGHM (immunoglobulin heavy constant mu)
- KCND3 (potassium voltage-gated channel subfamily D member 3)
- MPP3 (MAGUK p55 scaffold protein 3)
- MSH6 (mutS homolog 6)
- NABP1 (nucleic acid binding protein 1)
- NAXD (NAD(P)HX dehydratase)
- NOTCH1 (notch receptor 1)
- NR3C1 (nuclear receptor subfamily 3 group C member 1)
- NSMCE4A (NSE4A component of SMC5/6 complex)
- PNOC (prepronociceptin)
- PRLR (prolactin receptor)
- PRPF4 (pre-mRNA splicing tri-snRNP complex factor PRPF4)
- PSMD10 (proteasome 26S subunit, non-ATPase 10)
- RELB (RELB proto-oncogene, NF-kB subunit)
- TIMP3 (TIMP metallopeptidase inhibitor 3)
- WSB1 (WD repeat and SOCS box containing 1)
- XPO6 (exportin 6)
- YME1L1 (YME1 like 1 ATPase)

Down-regulated or lower (29):
- FHL1 (four and a half LIM domains 1)
- ANO10 (anoctamin 10)
- GCAT (glycine C-acetyltransferase)
- ADCY10 (adenylate cyclase 10)
- AFF1 (ALF transcription elongation factor 1)
- GP9 (glycoprotein IX platelet)
- FXYD3 (FXYD domain containing ion transport regulator 3)
- RBMS1 (RNA binding motif single stranded interacting protein 1)
- URI1 (URI1 prefoldin like chaperone)
- BCR (BCR activator of RhoGEF and GTPase)
- ABCA5 (ATP binding cassette subfamily A member 5)
- ABHD2 (abhydrolase domain containing 2, acylglycerol lipase)
- IGFBP1 (insulin like growth factor binding protein 1)
- CACNA1I (calcium voltage-gated channel subunit alpha1 I)
- ADRB3 (adrenoceptor beta 3)
- DLEC1 (DLEC1 cilia and flagella associated protein)
- SMC4 (structural maintenance of chromosomes 4)
- FOLH1 (folate hydrolase 1)
- CPS1 (carbamoyl-phosphate synthase 1)
- ARL1 (ARF like GTPase 1)
- C11orf71 (chromosome 11 open reading frame 71)
- MBNL1 (muscleblind like splicing regulator 1)
- VIPAS39 (VPS33B interacting protein, apical-basolateral polarity regulator, spe-39 homolog)
- BABAM2 (BRISC and BRCA1 A complex member 2)
- CEBPE (CCAAT enhancer binding protein epsilon)
- AHNAK (AHNAK nucleoprotein)
- REX1BD (required for excision 1-B domain containing)
- CALM1 (calmodulin 1)
- ERG (ETS transcription factor ERG)

Set: CPC006 A375 24H-BRD-K90999434-10.0
